Set: Abiraterone acetate_CFPAC-1
Species: Homo sapiens
Database: Harmonizome dataset Tahoe Therapeutics Tahoe 100M Perturbation Atlas
Description: Abiraterone acetate perturbation in CFPAC-1 cell line (Tahoe Therapeutics)
Set type: drug perturbation
Association: gene-drug perturbation associations by differential expression of gene following drug perturbation
Measurement: gene expression by RNA-seq

Increased expression (100):
IGFBP3 DTNA LAMB3 AKAP12 TSC22D2 HLA-C NDRG1 FLNB FTH1 SPAG9 ERO1A RBPJ CCNY UBA6 GRB10 FHIP1A SAMD4A PLEC AHNAK2 FUT8 FAM13A LOC112694756 PPARD OGA MAP4K4
FNBP1L SEMA3A MEF2A BCAR3 ANKRD11 AKAP13 HELZ PRRC2C BNIP3 RTN4 NUP58 OPTN RAB8B KMT2C ELL2 YTHDC1 MBOAT2 CDC73 EIF4H HSPA8 RASA2 ADAM9 IRF6 HOOK2 SEC23A
MYH9 ATP11B NPEPPS SUCO TFG RAB6A WDR45B MYO5B MYO1B KIRREL1 MCU ITCH PTPN12 KANSL1 ESYT2 PICALM RBM39 DYRK1A FGD6 DHX15 COPA F3 KLF7 RCOR1 RLF
CASC3 VEZT PARD3 HERC3 ZFC3H1 FLNA ITGB1 ARHGAP29 CUL3 MMAB AFDN ABI1 BTAF1 TPM3 FGFR1 UGCG PDLIM5 TRIO GNPDA1 TANC2 KDM5B HSPG2 ITPR3 SEMA7A RUNX1

Decreased expression (100):
- GAPDH (glyceraldehyde-3-phosphate dehydrogenase)
- PTMA (prothymosin alpha)
- HLA-B (major histocompatibility complex, class I, B)
- CP (ceruloplasmin)
- APOL1 (apolipoprotein L1)
- MT2A (metallothionein 2A)
- TPT1 (tumor protein, translationally-controlled 1)
- TMSB10 (thymosin beta 10)
- MMP7 (matrix metallopeptidase 7)
- PARP14 (poly(ADP-ribose) polymerase family member 14)
- B2M (beta-2-microglobulin)
- FTL (ferritin light chain)
- IFI27 (interferon alpha inducible protein 27)
- RNF213 (ring finger protein 213)
- IFIT3 (interferon induced protein with tetratricopeptide repeats 3)
- EIF1 (eukaryotic translation initiation factor 1)
- ASPH (aspartate beta-hydroxylase)
- CALM2 (calmodulin 2)
- KRT19 (keratin 19)
- ATP1B1 (ATPase Na+/K+ transporting subunit beta 1)
- UBC (ubiquitin C)
- SCD (stearoyl-CoA desaturase)
- VIM (vimentin)
- PITPNC1 (phosphatidylinositol transfer protein cytoplasmic 1)
- PKM (pyruvate kinase M1/2)
- STAT1 (signal transducer and activator of transcription 1)
- LCN2 (lipocalin 2)
- ENO1 (enolase 1)
- EXT1 (exostosin glycosyltransferase 1)
- RPS24 (ribosomal protein S24)
- RPS29 (ribosomal protein S29)
- RPS8 (ribosomal protein S8)
- S100A10 (S100 calcium binding protein A10)
- IFIT2 (interferon induced protein with tetratricopeptide repeats 2)
- IER3 (immediate early response 3)
- MX1 (MX dynamin like GTPase 1)
- EFNA5 (ephrin A5)
- SP100 (SP100 nuclear body protein)
- TXNIP (thioredoxin interacting protein)
- COXFA4L3 (cytochrome c oxidase associated subunit FA4L3)
- NRG3 (neuregulin 3)
- MX2 (MX dynamin like GTPase 2)
- CD55 (CD55 molecule (Cromer blood group))
- ISG15 (ISG15 ubiquitin like modifier)
- EGR1 (early growth response 1)
- NAMPT (nicotinamide phosphoribosyltransferase)
- SLC38A1 (solute carrier family 38 member 1)
- HSP90B1 (heat shock protein 90 beta family member 1)
- IFI16 (interferon gamma inducible protein 16)
- KLF6 (KLF transcription factor 6)
- RPL19 (ribosomal protein L19)
- IFI6 (interferon alpha inducible protein 6)
- RPL23 (ribosomal protein L23)
- RPS23 (ribosomal protein S23)
- HSP90AA1 (heat shock protein 90 alpha family class A member 1)
- TGM2 (transglutaminase 2)
- ZFP36L1 (ZFP36 like 1 zinc finger CCCH-type)
- HLA-E (major histocompatibility complex, class I, E)
- HSPA5 (heat shock protein family A (Hsp70) member 5)
- SYNE2 (spectrin repeat containing nuclear envelope protein 2)
- ZSWIM6 (zinc finger SWIM-type containing 6)
- ZBTB20 (zinc finger and BTB domain containing 20)
- RPLP1 (ribosomal protein lateral stalk subunit P1)
- ARHGAP26 (Rho GTPase activating protein 26)
- APLP2 (amyloid beta precursor like protein 2)
- CANX (calnexin)
- PCDH7 (protocadherin 7)
- IRAK3 (interleukin 1 receptor associated kinase 3)
- EIF2AK2 (eukaryotic translation initiation factor 2 alpha kinase 2)
- RPL31 (ribosomal protein L31)
- RPS25 (ribosomal protein S25)
- SERPINA1 (serpin family A member 1)
- SAMD9 (sterile alpha motif domain containing 9)
- NABP1 (nucleic acid binding protein 1)
- PMP22 (peripheral myelin protein 22)
- TMC5 (transmembrane channel like 5)
- ALCAM (activated leukocyte cell adhesion molecule)
- ARL6IP1 (ARL6 interacting reticulophagy regulator 1)
- SERPINB1 (serpin family B member 1)
- DDX60L (DExD/H-box 60 like)
- RSAD2 (radical S-adenosyl methionine domain containing 2)
- RPL35A (ribosomal protein L35a)
- PABPC1 (poly(A) binding protein cytoplasmic 1)
- NUCKS1 (nuclear casein kinase and cyclin dependent kinase substrate 1)
- RIGI (RNA sensor RIG-I)
- SLC25A37 (solute carrier family 25 member 37)
- IFIH1 (interferon induced with helicase C domain 1)
- PDE4D (phosphodiesterase 4D)
- IFITM1 (interferon induced transmembrane protein 1)
- RPLP2 (ribosomal protein lateral stalk subunit P2)
- STAT3 (signal transducer and activator of transcription 3)
- OSMR (oncostatin M receptor)
- UGDH (UDP-glucose 6-dehydrogenase)
- DOCK5 (dedicator of cytokinesis 5)
- TM4SF1 (transmembrane 4 L six family member 1)
- WARS1 (tryptophanyl-tRNA synthetase 1)
- ELF3 (E74 like ETS transcription factor 3)
- DPYD (dihydropyrimidine dehydrogenase)
- GCC2 (GRIP and coiled-coil domain containing 2)
- FNDC3B (fibronectin type III domain containing 3B)
